GSE131649 4 V 1 HEMIN HUMAN
Homo sapiens, Enrichr library RummaGEO DrugPerturbations 2025

Study: GSE131649
Set type: genes differentially expressed after treatment with a drug or compound
Resource: https://rummageo.com/

Up-regulated or higher (521):
AAK1, ABCC2, ABCC5, ABL2, ADAMTS3, ADD2, ADH1C, AFDN, AFF1, AFG2A, AJM1, AKR1C1, AKR1C2, ALKBH6, AMMECR1, AMPD3, ANGPTL8, AP4B1, APBB3, APOH, APOL2, APOM, AQP10, ARHGAP42, ARK2N,
ARRDC3, ARRDC4, ARTN, ASCC3, ASF1A, ASPH, ATAD1, ATAD2, ATAD2B, ATP6V1A, ATP6V1B2, ATP7A, ATPSCKMT, ATXN7, B3GALT9, BACH2, BCAR3, BCL11B, BCS1L, BICD1, C10orf88, C11orf71, C1GALT1C1L, C1orf216, C20orf203,
C2CD3, C2orf76, C4orf33, C5orf34, C6orf52, CA13, CAB39, CAB39L, CASP10, CAV2, CBR4, CCDC62, CCDC71L, CCDC77, CCDC78, CCDC82, CCND2, CD2AP, CD36, CDK5RAP2, CELF1, CEMP1, CENPL, CENPO, CENPW,
CEP290, CEP85, CHAC1, CHD1, CHD3, CHEK1, CLCC1, CLDND2, CLIC2, CLTC, CMAS, CMTR1, CNBD2, CNKSR3, CNOT6, COBLL1, COX20, CPEB4, CSNK2A3, CSTF3, CTSL, CUL5, CYP3A5, DAAM1, DAB2,
DAND5, DAPP1, DAZAP1, DBF4B, DBT, DCP2, DDX39B, DDX6, DEPDC1, DGCR8, DNAH14, DNAJB4, DNAJC13, DNAJC6, DSCAM, DYNLT2, E2F3, ECPAS, EEF1AKMT2, EID2B, EID3, EME2, EMSY, EPHA5, EPM2AIP1,
EREG, ERI1, ERMAP, ERMARD, ESR2, ESRRB, ETV1, EXOSC8, EYA1, EZH1, FAM120A, FAM184A, FAM193B, FAM219A, FAM219B, FAM221B, FAM241A, FAM241B, FBXL13, FBXL2, FBXL20, FBXO30, FCF1, FECH, FGD6,
FRA10AC1, FRRS1, FTH1, FTL, FUBP1, FUS, FUT1, FXR2, GATD1, GCLC, GCLM, GDI1, GLI4, GLYAT, GLYCTK, GNAL, GNAQ, GNL3L, GON4L, GPC1, GPM6A, GPR55, GRPEL2, GSR, GTF2H2,
GUF1, GXYLT1, GYPE, H2BC11, H2BC12, H2BC13, H2BC21, H3-7, HAPSTR1, HBA1, HBA2, HBE1, HBG1, HBG2, HBZ, HCFC1, HDAC4, HEATR1, HECTD2, HELB, HELZ, HID1, HIKESHI, HJURP, HMCN1,
HMOX1, HNRNPR, HNRNPU, HSPA4L, HTRA3, IDE, IFT122, IGF2BP1, IGHMBP2, IKBKG, IKZF4, IL15, IL1R1, ING3, INTS2, INTS9, ITIH6, JMJD1C, JOSD2, JRKL, KCNIP2, KCTD3, KCTD9, KDM6A, KDM6B,
KEL, KIAA0319, KIAA0586, KIF20B, KIF21A, KIF23, KITLG, KLHDC10, KLHL34, KRT3, LARP4, LCA5, LCOR, LCORL, LEPROT, LIG4, LMLN, LONRF2, LRP8, LRRC57, LRRIQ4, LYPLAL1, LZTR1, LZTS1, MAFG,
MAGOHB, MAP4K3, MAP4K5, MAT2A, MATN4, MBOAT2, MCM5, MCM6, MDM2, MDM4, MED12, MEIS2, MEP1B, METTL22, METTL4, MGST1, MLH3, MLLT11, MORN3, MSMO1, MTBP, MTHFD2L, MTMR9, MUCL3, MYCBP,
MYL5, MYT1, NAP1L5, NAPSA, NAT10, NCAM2, NCAPD3, NCAPG, NCKAP1, NECAP1, NEFM, NFIB, NFKB1, NFXL1, NFYB, NHLRC2, NKG7, NLN, NLRP1, NOL9, NPRL3, NQO1, NQO2, NR2F2, NR6A1,
NRDC, NSUN3, NSUN6, NT5DC3, NTN3, NUF2, NUP153, NUP155, NUP160, OCRL, OR10Z1, OR8D1, OSBPL3, OSGIN1, PAPOLB, PARD6B, PCDHB16, PDCD10, PDE6C, PDE7A, PDLIM5, PELI2, PFAS, PHTF1, PIANP,
PICALM, PIGL, PIK3R3, PILRB, PMAIP1, PMM2, PNN, PODXL, POFUT2, POU2AF1, POU2F1, PPP1R36, PPP2R1B, PPP2R2D, PRICKLE4, PROC, PRPF38B, PRPF39, PSMD11, PSME4, PUS10, RAB11FIP1, RAB27A, RAB33B, RABGAP1L,
RANBP2, RB1CC1, RBAK-RBAKDN, RBM14-RBM4, RBM15, RBM20, RBM26, RBM27, RC3H1, RC3H2, RFC3, RFX3, RFXAP, RGMA, RIDA, RLIM, RNF123, RNF169, RNF217, RNFT2, RNPC3, RPS6KC1, RPS6KL1, RRP12, RTEL1,
RUMY1, RUMY3, RUMY4, SAMD8, SASS6, SCG3, SCGB2B2, SDSL, SEBOX, SELENOI, SEM1, SERP2, SERPINI1, SETD5, SGSH, SH3BGRL2, SHOX2, SHTN1, SKA1, SKA2, SKIDA1, SLC25A28, SLC25A51, SLC26A11, SLC30A7,
SLC40A1, SLC48A1, SLC7A11, SLC9B2, SMAP2, SMARCAD1, SMC3, SMC4, SMCHD1, SNAPC3, SNRNP48, SOCS1, SPATA31C2, SPC25, SPDL1, SPEF1, SPMIP3, SPTA1, SPTB, SRXN1, STIM2, STPG3, STS, STXBP4, SVIP,
SYNE2, SYNPO, TAF15, TAL1, TANK, TBCK, TBK1, TCEAL6, TCHP, TDP2, TFAP2C, TFPI, TGFBR3, TIAM2, TIGD1, TLK1, TLR6, TM4SF19, TMEM198, TMEM209, TMEM245, TMTC3, TNFRSF21, TNPO1, TNRC6A,
TNRC6B, TOR1AIP2, TRA2A, TRIM52, TRIO, TROAP, TRPS1, TSGA10, TSPYL4, TTC19, TTC32, TTK, TUBGCP5, TULP1, TVP23C-CDRT4, TXN2, TXNIP, TXNRD1, UBA6, UBE4B, UBR1, UBR3, UBR5, UBXN8, UFM1,
UGT1A6, ULBP2, UNKL, USP12, USP25, USP29, USP49, VAMP1, VMP1, VPS45, WDCP, WEE1, XCL2, XPNPEP3, XPO6, XRCC2, YES1, ZC3H11A, ZC3H6, ZC3HAV1, ZFC3H1, ZFPM2, ZKSCAN2, ZKSCAN8, ZNF107,
ZNF121, ZNF226, ZNF227, ZNF25, ZNF28, ZNF280C, ZNF311, ZNF469, ZNF483, ZNF525, ZNF551, ZNF562, ZNF589, ZNF596, ZNF674, ZNF761, ZNF776, ZNF814, ZNG1C, ZSCAN9, ZWINT

Down-regulated or lower (75):
ZNF496 SEPTIN8 BAIAP3 ACVRL1 SYNGR1 TMEM50B LYL1 WSCD2 CABLES2 FLOT2 MTMR4 CRELD2 HID1 PTGS1 DLK1 SLC44A2 ICAM4 ARID3A PTPRS GM2A MYO1F CA12 TCN1 NYNRIN CD33
MYADM DHRS4 P2RX7 DBNDD2 ACD FDXR PBXIP1 AGTRAP ERBB3 GTF2IRD1 RASSF3 SYT3 CRB2 CREB3L4 RASGRP4 CYFIP2 TRIM50 KLK1 MOGAT3 ACSF2 IL16 ZNF318 ACTR1B TTYH2 MYL9
USH1G ORAI3 PPP1R26 ACP5 SH2D3C KIFC3 PYGL ARHGEF19 ANKRD33 CCDC69 GPR32 SFXN3 GALM RAC2 GPSM1 P2RX4 GIT1 PLEKHA2 DEF6 PDIA4 ZCCHC24 LGALS3BP LMNB2 VSIR ANXA6
